Carmustine-4 mg/kg in Corn Oil-Rat-Spleen-0.25d
Rattus norvegicus, Enrichr library DrugMatrix

Set type: genes differentially expressed in rat or human cells and tissues after a compound
Resource: https://ntp.niehs.nih.gov/drugmatrix/

Up-regulated or higher (318):
Septin1, Zfp330, Rps6, Psma5, Fxyd2, Lck, Vdac2, Aif1, Tk1, Rab29, Eif5b-ps1, Snx5, Arap1, Arl5c, Snrnp27, Kmt5a, Ptprc, Uba2, Lsp1, Lyz2, Cmpk1, Sar1b, Katnbl1, Hmga2, Tagln2,
Mgmt, Lsm5, Ddx50, Csde1, R3hdm1, Bckdhb, Fundc1, Popdc2, Usp3, Hypk, Btg2, Rbp1, Ncoa1, Fbl, Pfdn1, Sert1, Comt, Cnn2, Hipk3, Mgst1, Cxcl16, Tcp1, Tm9sf2, Rere, Coa5,
Memo1, Ythdf1, Ptprj, Sypl1, Jmjd1c, Rps15, Cd40, Ctsf, Lmbrd1, Bzw2, Atp6v0b, Sptbn1, Ints14, Rpl35a, Hspa5, Eif3h, Prg2, Amfr, Stmn1, Cxcl12, Rps17, S100b, Uqcrh, Acta2, Hadh,
Paxx, Rnf10, C1h11orf58, Rsl1d1, Cd74, Clec4a3, Wipf1, Mpp1, Gnb1, Brk1, Bcl7c, HIAT1, Cyp1b1, Selenow, Cotl1, Mrpl9, Arl8b, Prc1, Myadm, Psmb7, Tbca, RT1-DMb, Cipc, Triobp, Klrd1,
Rhog, Ptgds, Slc40a1, Stk38, Rpl39, Glrx3, Kcna2, Rai14, Pmp22, Fbln5, Pgk1, Rpl23, Ptcd3, Ywhah, Lamp1, Psmc2, Ostf1, Gngt2, Arhgef18, Isca1, RGD1563521, Btf3, Rcn3, Nlrp6, Trpm7,
Rmnd5a, Ap1s2, Irf7, Tmem14c, Septin2, Skic8, Hmgb1, Lsm14a, Cd247, Rab21, Psme2, Sesn1, Pabir1, Dnaja2, Ywhag, Slu7, S100a4, Ndufb8, Ibsp, Wtap, Nap1l1, Smim7, Eln, Pts, Usp32,
Psmb3, S100a13, Sdcbp, Spop, Akr1a1, Stk10, Larp4b, Abhd8, Hprt1, Eif2s1, Rbbp7, Pgap6, Txnip, Rpl13a, Urod, Marchf6, Rpl12, Mier1, Tfam, Mmp2, Rfc3, Rps8, Slk, Limd2, Pgm2l1,
Srrm2, Wapl, Gsta2, Rsad2, Itm2c, Eif4e, Ppp1cb, Jchain, Park7, Tsc22d3, Rpl32, Slc7a12, Ppie, Smad5, Rps3a, Ccnt2, Rfx7, Unc93b1, Rbm39, Arhgdib, Cox7a2l, Tyrobp, Clta, Arl4a, Dnase1l3,
Son, Ccng1, Use1, Gpnmb, Cndp1, Tspan3, Carhsp1, Fth1, Laptm5, Trim5, Rps20, Marcks, Pilrb2l2, Fsaf1, Xpo1, Med21, Dyrk2, Dnpep, Fyttd1, Ubl3, Sparc, Ankrd13c, Rpl10, Gda, Selenoh,
Pan3, Cggbp1, Baz1a, Cdc50a, Pklr, Calm3, Bnip2, Gorasp1, Vps36, Ptpn7, Atp6v1c1, Rab11a, Rnpc3, G3bp2, Mat2b, St3gal5, Pum2, Fcmr, Scmh1, Dram2, Rnaset2, Ldhal1, Vim, Cox18, Chmp5,
Serp1, Mrps33, Tmem204, Lcp2, Abi3bp, Atp5f1a, Selenof, Emb, Fcna, Sh2b1, Zfp36l1, C18h18orf32, Oas1k, Zfp36l2, Cstb, Actl6a, Rnase4, Ybx3, Pfdn5, Tmed7, Ppp3ca, Timm13, B3GNT1, Atp5mc3, Rac1,
Glul, C1galt1c1, Baz1b, LOC685020, LOC120101643, LOC100910973, Cops2, Arl6ip5, Puf60, Emc10, Junb, Ybx1, Cltc, Psmb10, Ccl6, Anxa1, Nup93, Cox7b, Etf1, Rassf5, Snx2, Bnip3l, Psmb4, Zfand6, Gpx3,
Asic3, Tubb5, Ran, Septin9, Flna, Il16, Rpl10a, Rpsa, Hmbs, Tbce, Ptp4a3, Cd37, Hmgn3, Hspa8, Atp1b1, Mxd4, Alas2, Prcp

Down-regulated or lower (282):
Bach1, Lypla2, Smc3, Mthfd2, Smox, Ezh1, Mov10, Lcp1, Foxa3, Ctdsp1, Prph, Raly, Mybl2, RT1-Da, Stmp1, Vps51, Mrps5, Ppif, C1qb, Dus1l, Tpm4, Asxl1, Papss1, Tsc22d4, Anapc5,
Fermt3, Bola3, Mbd3, Grn, Ppp4r3a, Srm, Gsr, Tpt1, Stip1, Bri3, Orm1, Araf, Rfc2, Tyms, Tmem176a, Mki67, Septin5, Srgn, Secisbp2l, Eef1b2, Tacr1, Guk1, Mrps24, Pip4k2a, Gdi2,
Rnf26, Rack1, Sf3b2, Ssr2, Mpst, Atp5mc1, Cnot8, Shank3, Ndufa5, Eif2ak1, Ninj1, Sft2d1, Neu2, Zfp36, C1qbp, Cdk1, Aurkb, Rab8b, Cenpe, Sars1, Hipk1, Vipr1, Ppp3r1, Gpha2, Msrb1,
Tgfbr1, LOC498277, Lig1, Cxxc5, Pecr, Ip6k1, Map3k12, Hmox1, Pkd2, Ndufs7, Prf1, Psmd6, Tmem126a, Dusp7, Slc25a21, Dhrs1, Leng9, Serpini2, Pdia3, Akap4, Arf5, Pld2, Trnt1, Cd48, Pcna,
Sdf2l1, Rps11, Herpud1, Atp1b3, Fech, LOC366772, Sdhd, Kmt2e, Cnp, LOC100912041, Isca2, Cops9, Col4a1, Mrps14, Ccl5, Trappc6a, Scn4a, Hrg, Psmd3, Ypel3, Psma2, Kti12, Lrg1, Tnf, Psmd2,
Rab5if, Dapk1, Alpk3, Thpol1, Ppp1cc, RGD1561181, Nptxr, Acly, Cisd1, Mdh2, Glod5, Tjap1, Ppp2r1b, Rpl6, Atp5f1d, Ints13, Zmynd8, ARD1, Iqgap3, Cyp1a1, Tardbp, Scoc, Slurp1, Hrk, Cdc42,
Lrwd1, Pnpla2, Hsbp1, Trrap, Cdca8, Dohh, Fam117a, Eif3g, Mtus1, Slpi, Nudt4, Xpo7, Smco4, Top1, Rnasek, Pycr2, Furin, HIST1H4B, Ncln, Abi1, Acyp1, Emc6, Degs1, Cavin2, Esam,
Npm1, Chd4, Atp5pb, Psme1, H2az2, Lage3, Arhgef12, Calm2, Npc2, Zfp598, Cyb5a, Ube2r2, Setd1a, Dut, Ctla2a, Larp7, Ltbp4, Nap1l4, Ddx39a, Cycs, Tmcc2, Khk, Slc25a3, Mrps35, Prdx2,
Psmc1, Baat, Ucp2, Rad23b, Tmed9, Ggh, Pcbp1, Nlgn2, Taldo1, Cox5a, P4hb, Banf1, Galnt2, Ca2, Hmgb2, Urah, Cavin1, Ppp1r9b, Vamp2, Ldha, Bcas2, Echdc2, Ceacam9, Ddx24, C17h6orf62-ps1,
Incenp, Adora3, Vps25, Slc7a7, F5, Exoc3l4, Kel, C9orf72, Hemgn, Gadd45a, C9h2orf69, Pola2, Als2cl, Polr2g, Optn, Mrpl17, B3gnt7, Tuba1b, Clcn1, Spic, Lrba, Rgr, Tubb4b, Brd2, Gypc,
Kdelr1, Mau2, Mmp14, Snw1, Tceal8, Vcam1, Cdkn2c, Tent2, Stradb, Jkamp, S100a9, Thada, Snrpel1, Racgap1, Rmdn3, Faap24, Inhbe, Dbndd2, Tln1, Zmat2, Rheb, Gldc, Vamp4, Srsf5, Alad,
Psmd11, Hal, Kifc1, Atp5mf, Or7a38e, Swi5, Nedd4
